Rucaparib (phosphate)_NCI-H460
Homo sapiens, Harmonizome dataset Tahoe Therapeutics Tahoe 100M Perturbation Atlas

Rucaparib (phosphate) perturbation in NCI-H460 cell line (Tahoe Therapeutics)

Set type: drug perturbation
Association: gene-drug perturbation associations by differential expression of gene following drug perturbation
Measurement: gene expression by RNA-seq

Increased expression (100):
FN1, IGFBP3, FTH1, NAMPT, TFPI2, ERO1A, DDIT4, RPL35A, ELL2, FAM13A, EFNA5, SERPINE2, MT2A, CXCL8, STC1, BNIP3, RBPJ, PTPN12, SPAG9, GAPDH, GBE1, KMT2C, RPS8, PYGL, TNFAIP3,
BHLHE40, CXCL1, PDE3A, DPP10, RASSF8, ZNF292, KMT2E, PDGFA, NDRG1, STC2, RPS2, HELZ, USP3, GARS1, TMSB4X, MXI1, GPRC5A, ERRFI1, BRWD3, EPB41L3, HLA-A, UBA6, NUP58, RPL36, RPL17-C18orf32,
B2M, ARRDC3, TPD52, SRGN, AGFG1, WSB1, ADAMTS6, HILPDA, RPL13A, HLA-B, SLC16A6, PABPC1, RPL6, DCBLD2, CITED2, SLC2A3, ANXA2, NPAS2, HIF1A, RBMS3, SLC2A1, EIF4G2, WDFY2, FOSL1, TNFRSF19,
SEMA3D, BZW1, ISG15, CLU, KDM3A, RPL37A, RPL35, USP37, WDR45B, HLA-C, RPL12, GFPT1, SFXN1, ZC3HAV1, RPS6, CRLF2, PAG1, ITGA5, ANXA1, RUNX1, RPLP0, ANGPTL4, ARHGAP12, MT1X, COL4A6

Decreased expression (100):
VIM TMSB10 UBC ASPH TXNRD1 GRAMD1B HSP90AB1 RPS27A CD55 PCBP2 RPL31 HSP90AA1 MCL1 TM4SF1 COL5A2 VCL FTL NPM1 PDLIM5 HSPA5 PDE10A GDA LDHA RPLP1 DYNC1H1
EEF2 RPS24 BASP1 PTMA CTNNA1 PKM KYNU TGFBR1 RPL4 PITPNC1 TNPO1 ENO1 EIF4A1 CDH11 DOCK5 ZSWIM6 AHNAK DST SLC7A11 DNAJC5 EZR HSPD1 PLEKHA5 EXT1 ABL2
SFPQ SAMD4A VDAC1 XRCC5 LAMC1 PDE4D DOCK4 VMP1 INTS6 TBXT COL8A1 MYOF ASH1L PALLD NFE2L2 HNRNPH1 PM20D1 LIMCH1 POTEF SET APP PRRC2C RPL23 HNRNPC ATAD1
SCD ZC3H11A ACTN4 PTEN SH3KBP1 CCT4 PRKN RPS4X ZFC3H1 RPS5 GALNT2 GIGYF2 ARIH1 CALM2 ZNF638 HERC4 APLP2 MYH9 RPL36A BLTP2 IFIT3 TEAD1 AKAP13 TPM4 TOP2A
